ULK4
Homo sapiens, Harmonizome dataset LINCS L1000 CMAP CRISPR Knockout Consensus Signatures

unc-51 like kinase 4.  (NCBI Entrez Gene Database, 54986)

Link: https://ncbi.nlm.nih.gov/gene/54986
Set type: gene perturbation
Association: gene-gene associations by differential expression of gene A following perturbation of gene B
Measurement: gene expression by L1000 assay

Increased expression (250):
STK10, CXCL12, RFC5, C2CD5, CD320, IKZF1, TFF3, CCL5, NID2, FRZB, SFRP4, SLC25A13, DLK1, CA2, AEBP1, GAS1, SIRT3, BLTP2, PDGFRL, DACT1, CLEC11A, FASN, OLFM1, FGFR3, BGN,
DHCR24, KIF18B, SERPINE2, MMP9, COMP, CCL4, TAGLN, IGFBP2, CXCL9, HAL, ADIRF, IFITM2, ELN, IFITM1, HERC5, SPAG5, CILP, SNCA, DCXR, HNRNPL, ERLIN2, PXDN, ARG1, TNNT1, AKR7A3,
LEFTY1, AQP9, SUB1, THBS4, DNMT3B, SLC6A8, VDAC1, GALNT6, C7, LMNB2, TMPO, LYZ, ARID4A, PLS3, GUCY2C, TFR2, GAPDH, IL2RG, HMGCS2, PLXNC1, NR2F6, WFS1, MFAP2, RARRES2, PRRC2A,
POMZP3, TMT1A, AHSP, NEFH, ISG15, SLC43A3, SMC1A, AKAP8, PDE2A, ERG, CYP51A1, ISYNA1, SERINC5, HMGB3, FOXM1, UGT2B15, IGF1, SH3BGRL, ICAM2, CD81, KLF2, CYP2A6, UBR7, FAM234B, COL10A1,
NUCB1, DPYSL3, CYP2C9, NBL1, LETM1, PWWP3A, NTRK2, PGAP2, CLCA1, ITIH1, TERF1, GNA11, HSD11B1, PHTF2, GZMK, ICMT, GTPBP1, KANK2, CTSG, CPOX, PSMD13, TRIM14, ENTPD4, SLC75A1, TADA2A,
NKG7, PRKCI, ASPN, CCN2, DHCR7, GUSB, RNF138, ANKS1A, TOR1A, CDC20, FCGR3B, DBF4, CBR4, PCYOX1L, TAF5, LAPTM5, DEFA4, XPO7, ADNP2, TNFSF13B, CLU, ESR1, RAB8A, PLEK, LAMP5,
JAG2, COL11A1, SRGN, DEAF1, MSL2, DNASE1L3, CRELD2, TMSB15A, LARS1, SKP2, CDCA4, SPINT2, ZNF423, CRISPLD2, PIMREG, SLC37A4, CPB1, TDO2, EIF5A, SLC29A1, FOXN3, NSD2, SDC1, ARHGAP29, PCSK6,
CCP110, ZW10, CTSK, EXOSC10, GSTA1, FZD1, SLC16A2, MYH10, SCLY, STAB1, TCL1B, ABHD10, TAPBP, ZNF274, PRG2, CES1, ZMYM3, JCHAIN, PCCB, CPS1, NCOA2, BIRC5, CD53, CDC7, OPA1,
CCNF, SUPV3L1, NFATC4, AGPAT5, HEPH, ARHGAP19, FABP4, INSR, L1TD1, ARMCX2, CALCA, TCF3, CD8A, LDB2, SLC35E2B, ACOT7, SCD, LRCH4, CDK9, CASP10, C1R, GAMT, CPE, CEP57, MEPCE,
COL18A1, CYP2C18, SPARCL1, LTBP4, SEH1L, ELAC2, TARDBP, NUTF2, UST, GAL, CACNA2D2, SLC19A1, HPX, MDC1, FLOT2, CARD8, TBC1D9B, SKIC2, TARP, GDF3, TPST2, IQGAP2, MEF2C, BAHCC1, CCL8

Decreased expression (250):
GNAS DKK1 HSPA1A AGR2 SERPINB2 EMX2 S100A10 TGFBI TFPI2 AKR1C3 AKR1C2 EGR1 MBNL2 GRIA2 AREG EMP1 ADAMTS1 CRYAB KYNU NRCAM RBMS1 FNDC3B PLCB4 SLC4A4 MMP7
PMEPA1 AMIGO2 ADAMTS5 DHRS7 ZIC1 NEDD9 HSPA8 KRT7 FOLR1 DCBLD2 TNFRSF12A C1GALT1 PERP MVP CEMIP BMP7 PTPRM ATF3 EPCAM CRIP1 CXCL8 PLCE1 GALNT14 SCEL DYNLL1
ST18 FRS2 C21orf91 SLC39A4 PAM CXCL5 CHEK1 CDKN1A GLRX CXCL1 CST1 PITX3 PPA1 ANGPT1 ANXA2P2 PDE4DIP PLEKHB1 CAMK2N1 VAMP8 JUNB CHAC1 SLC16A4 ARL6IP5 PMAIP1 TM4SF1
DSP EFHC1 DSTN CEBPB COL9A3 FLRT3 HNMT AKR1B10 PFKP CNR1 REV3L ATP9A YAP1 NCOA3 RAB4A HMOX1 ATP5F1C PUF60 ATP1A2 ANXA3 MAST4 CSTB ANTXR1 SERPINB8 GPRC5A
TXN ODAM CDH6 RTN4 PLOD2 GASK1B RHOBTB3 TNFSF10 PKD1P1 FN1 CYP24A1 PRAME CD59 ABCC3 TNFRSF10B PMP2 CEACAM1 ADAM10 LPAR1 SOX11 TRIB3 BTF3P11 AKR1C1 KIN RUBCNL
TMPRSS2 S100A11 CHGB PLPP3 PITX1 TNFRSF21 MMP1 DDIT3 ATP5F1E IL1R1 RASAL2 FOSL2 IL33R TRAF5 LGR5 AKR1B1 CLTB UPK1B IL6ST SRPX2 MAL MAP1LC3B ARF3 ST14 CST6
COLEC12 CCNB1IP1 TACSTD2 TANK HIPK3 ACTB RPS27L PAPSS1 KDM5D SPP1 MITF NELL1 ANXA1 ZBTB38 SCRG1 UBASH3A ALDH3A2 SNAP25 MMP10 TPPP3 DNAJA1 SOX9 HERPUD1 SALL1 TM4SF20
MAP9 CTSB COBLL1 MDH1 CX3CR1 BMPR1B FXYD2 TMEM185B NEAT1 LAMC2 BIK AGAP1 GCNT3 CDH18 SCAMP1 PLS1 ASXL2 SMAD3 NNT MAB21L1 RBM47 C3 BCAT1 RIPK4 CYB5A
UCHL1 SMAD6 SH3GLB1 BTG3 QPCT DNAJB9 RNPS1 RIT1 SF3B1 AQP3 DNALI1 KRT19 TGM2 BAG2 EDN3 ADM ALDH3A1 ST8SIA1 PALS1 SPATS2L CP TSLIG2 NSA2 MET TFPI
DNAJC6 CXCL3 ARL8B RFX7 LARP6 CORO1C GABARAPL1 HSPB1 RRAGC KDM5A MAGEA3 TRAM1 MAP3K2 ADA CHI3L2 CD1E TSC22D1 PSMA7 DIRAS2 IFT57 DUSP10 DEFB1 DAB2 FABP7 TLR4
